Gene list: CPC006 A375 6H-(e)-capsaicin-160.0
Species: Homo sapiens
Database: Enrichr library LINCS L1000 Chem Pert
Set type: genes differentially expressed after treatment with a drug or compound
Resource: https://clue.io/

Up-regulated or higher (11):
- AKT1 (AKT serine/threonine kinase 1)
- ARHGAP35 (Rho GTPase activating protein 35)
- CD4 (CD4 molecule)
- CLN3 (CLN3 lysosomal/endosomal transmembrane protein, battenin)
- DMP1 (dentin matrix acidic phosphoprotein 1)
- IGHM (immunoglobulin heavy constant mu)
- KRT10 (keratin 10)
- MNAT1 (MNAT1 component of CDK activating kinase)
- NRG1 (neuregulin 1)
- PTK2B (protein tyrosine kinase 2 beta)
- UTP25 (UTP25 small subunit processome component)

Down-regulated or lower (6):
AMDHD2, APPBP2, ATP5MJ, HROB, ITCH, RPN1
